Organism: Homo sapiens
Source: Enrichr library Sciplex Drug Perturbation Signatures 2025
Set type: genes differentially expressed after treatment with a drug or compound
Resource: https://jaspar.elixir.no/

Up-regulated or higher (497):
SMC4 JUP CEACAM6 YIF1B FOXM1 UBQLN1 VAPA CSTF3 SCD CLIP4 CHD8 COPA WWC1 PRPF38B PLOD2 S100A4 PDCD7 ARHGDIA TRIP12 SOAT1 TMEM131L SCRN1 AGO3 HS2ST1 BSG
LRP5 CHMP2B INF2 ZFR PPP3CA MTCL1 MORF4L2 RBCK1 TTC6 MORC4 BAZ2A PHF14 KCTD15 RC3H2 GNA13 TKT ACTR2 TNPO1 IGF2BP3 PCYOX1 ANXA1 DPYD CTCF KEAP1 RABGAP1
AKAP9 BCAS3 NUSAP1 PTPRD USP9X HGD NXPE3 MGAT5 FRYL FANCM E2F3 C1RL APLP2 NDUFS1 DGKG MYDGF SEC16A SUMF1 AHI1 CLTC ZC3H4 CTSD SRGAP2 HPS1 TEAD1
TPX2 CAPNS1 DTNB RAPH1 CDK6 TMEM64 ATXN10 SMARCC2 PCNX1 RREB1 PDCD6IP CORO1C EXOC4 CCNY AGR2 MAML2 DST KRT81 STT3B DNM1L ZDHHC20 TRIM33 THADA XRCC6 SNX9
ITGA6 FAM13A ZC3H3 MAST2 STAU1 PLA2G4A EZR ATP2B1 PKM MAD1L1 RCAN3 RFX2 DCAF7 TOB1 ANXA2 SND1 RPS6 PTBP3 REEP3 FBXW8 MGA FBXL2 GTF2A2 PTPRA KPNA3
ERLEC1 POLR2J3 PCNX2 B4GALT1 ZKSCAN1 GPRC5A BRI3BP DLGAP3 RND1 S100PBP TGIF1 TM7SF3 TAB2 UBAP1 LPP RNF149 CUL5 SLC25A1 AKR1C3 PTMS ZRANB1 MAPK14 WWTR1 CXXC1 HPCAL1
NSD2 ZFC3H1 FARP1 VDAC2 KANK1 SH2D4A RNF115 TTC23 HIPK2 NBEA IQSEC2 ADAM10 PSEN1 ETFA BTBD9 ELF3 ARHGAP12 RUSC2 TUBB PDE4B GNG5 STAT6 LRRC28 RAB34 RAD21
MDH2 S100A10 SLC25A23 HERPUD2 SH3KBP1 CMTM4 PBX1 DHX57 UGDH STAMBP IGFBP6 PHF3 RUFY2 ST7L R3HDM2 CPNE8 ARHGAP11B CCS CHD1 ATG5 ATP11B PFN1 DENND6A HADHB MAP7
POLK RPN2 KAT6A MAP2K2 USP34 GCN1 DDRGK1 CD81 PHACTR4 PIF1 HNRNPR MAVS TBC1D12 EIF5 KARS1 ABCA1 FBXL5 C5 RAB10 NFE2L2 ANP32A SREBF1 SLC35F3 KRR1 MTOR
TGOLN2 ENO1 PYGB JAK1 PTP4A1 ACTN4 COX5A LCORL KIF18A COBLL1 RTN3 NOVA1 SCARB2 UTP20 MON2 PLEC CUEDC1 SHLD1 AHCY GABRB3 NAA25 MBOAT7 CACNA2D1 TJP3 CCDC66
ISG20L2 MYO9A ASPM WDR73 RHOF TMCO1 CCAR1 NUMB SLC35B4 TLE1 ZRANB3 ACTG1 KIF14 SUSD1 BHLHE40 TIGAR FKRP CD151 CST1 SHMT1 SMARCA5 WAC EREG WDR7 PPP4R3B
GPATCH8 SEC61A1 INTS7 PPARGC1A TGFBRAP1 RPS17 PITPNC1 IP6K1 RARRES1 GAPDH PRRC2C EGLN1 PARPBP FBXO11 KATNBL1 CALM2 DFFA RAD51C RTN4 KRCC1 WDR59 CLTB ABTB3 ABCC2 GTF3C1
TRAPPC9 VCP AK1 ATF7IP COG8 DCTN4 DGAT1 MGST1 HECTD4 TRERF1 AKR1B10 EPB41L1 SETD7 LHFPL2 FBXL17 KCTD3 KRT18 UBE2G1 ALDH3A1 CYRIB SNRPD3 DENND5B MGST3 TPD52L1 PCDH9
CDC42BPB XRN1 RPTOR CNTNAP3B HUWE1 UBAC2 KCTD1 ABCC1 LRP6 FASN SLC9A7 AXL FKBP4 WDR82 NAE1 NQO1 PRKAR1B EVA1C YWHAG TMED3 TET1 DNMT1 URI1 PLCE1 CADM1
GCLC NRCAM INTS13 UACA HOOK3 RHOA VASP PTPRJ MTBP ZBTB1 MAP3K2 ANAPC10 PIK3CB HMGXB3 SMYD3 UBL4A GULP1 RNF43 TACC1 HNRNPUL1 SRSF10 CBFB CTSA KDELR2 FGFR1
DCAKD CENPF ABCD3 YWHAB TRAM1 CALR CLU NOL10 SET UBE2R2 KRT8 ZBTB11 MINDY2 PRRC1 TASP1 CPPED1 ZMYND11 TOP2A U2AF2 TMCC1 CNOT10 SPTAN1 ELOC MUSK COL5A2
CYP4F3 FADS2 PTER CCDC88A PPP6R3 ABCC4 PTGES3 LNPEP PTGS2 CD44 VTI1A THSD4 ATP2A2 NAMPT TPD52 VIRMA CCDC97 FRMD3 CNTN1 ARIH1 MLKL ALDH1A1 TTLL7 XPO4 PDE8A
MYO10 SYTL2 SPTBN1 DHX36 NCAPD2 NPR2 PTGES2 GMCL1 EEF1D TBXAS1 CAPN2 PRR11 MBD4 CDK5RAP2 CTNNBIP1 VKORC1L1 ETV4 ZNF644 SQLE SPATS2L AOPEP SEC11A APPBP2 TNFSF15 ATE1
AHNAK2 KHDC4 TUBA1B ZNF827 MPG TFDP2 EXT1 RABL6 RNF4 BAZ1A ZNF654 BOP1 DDOST RBM15 TPR CARMIL1 KCNH8 QSER1 SMOX TM9SF4 UTRN BTBD7 PAN3 CEP128 TBC1D14
IQGAP2 EXTL3 NUAK1 CLPTM1 ABHD12 EPRS1 CNKSR3 SETX ATF6 KPNA6 RPL23 TMED10 IMMT ERCC8 IARS1 TBC1D5 MRPL42 PSMA5 ZDHHC5 PBX4 ARHGAP18 EIF3A

Down-regulated or lower (500):
CDR2, IRF3, GTF2I, HERC4, SPG11, RPN1, SGCD, CRIM1, UBE3C, EFTUD2, UNK, PLEKHA1, RICTOR, GPD2, BRAF, WNK1, DAPK1, CA12, GOLPH3L, TCF7L2, DICER1, AP1G1, PLAUR, FXYD5, EML4,
MISP, FGD6, TXNRD1, PDLIM5, RUNDC1, DNAJC1, ORC3, SP3, OGFOD3, BNIP2, KLHDC10, FAF2, CTNNA1, EPC2, DOCK4, SEPTIN6, FNDC3B, RAD23B, NUP155, DPY19L1, PTPN12, ASAP2, IER3, CYP2S1, KYNU,
CLNS1A, OSBPL9, RPS20, VPS36, TNS4, ST6GAL2, RIN2, PTGR1, TOM1L2, RHOT1, RBMX, ARHGAP26, PSMD12, POU2F1, FBXL18, SAMD4B, HSPD1, ENAH, HECW1, FTH1, SUCLG2, POT1, CDC27, ACYP2, ING5,
TBC1D22A, EHBP1, ILRUN, FTO, RPL11, FAM107B, UGGT2, NETO2, HERC2, LDLR, PKD1, PALB2, PRKCSH, FOXP1, ZC3HAV1, DENND1A, LOC112694756, LNX1, ZDHHC21, RAD51B, MSI2, CSTPP1, RPS5, WASHC4, LIMCH1,
MARK3, GON4L, AGPAT5, FCGBP, BTG1, PDE10A, MYO19, SZRD1, EXOC6, FOCAD, GPCPD1, RBM33, CAMK2G, ASH1L, COL4A5, NOLC1, RORA, DIPK1A, HJURP, FASTKD1, RFX3, ADGRA3, SHANK2, TFG, YY1,
PDE1C, TNPO3, DENND4A, PARD3, NSMCE2, PLS1, CSNK1A1, WWOX, RBBP8, IFNAR2, TP53, TOP6BL, RBM47, HADHA, LCLAT1, KPNB1, TANC2, ZC3H14, SEL1L3, EIF3M, ARHGAP29, ERC2, ECE1, KLF3, ADD3,
PAIP2, PPP6R2, TANK, HSPG2, COX6B1, CACNA1D, VPS54, TFPI, MAP3K20, FTL, SETD2, EIF3B, MSH2, LPAR1, TAX1BP1, SLC7A11, RAP1B, BAIAP2L1, PPFIA1, ZSWIM6, MAPK6, CRTC1, SVIL, EIF3K, SLC4A4,
HOXB7, EPC1, STX8, RPL30, NINL, SIN3A, TMEM184C, NPRL3, UPF2, RNF216, MLLT3, IBTK, ANP32B, MED13, UBE2H, MICU2, UBA2, LSM14A, GPX2, S100A6, TBC1D23, SCFD1, PDZD8, HGSNAT, RERE,
RPS3, NLK, MKLN1, SINHCAF, TLK1, SLC1A5, MORF4L1, TRIM28, RPS11, NOTCH3, MCU, FBXW4, ACIN1, AKT3, FOXK1, TMBIM6, TFCP2, VPS13C, UBAP2, VCL, ITSN2, RPLP2, ZCCHC7, ANK3, MAP3K21,
NOSTRIN, IPO7, POM121, NT5C2, TMSB4X, DYRK1A, FGB, ASPH, ARL15, LITAF, PHGDH, ARMH3, CEP350, MEGF8, CLASP1, AP2S1, FLVCR1, ERRFI1, RBPMS, RALY, FARS2, IMMP2L, NR3C1, NUP107, ABCC3,
KIAA1958, SPAG9, SMAD2, AVL9, SNX25, SNX29, YWHAE, EVI5, MPP3, ENSA, DOP1B, LGR4, ASCC3, SEPTIN9, SLC25A21, GAREM1, PRKDC, RASAL2, LTAP1, CAMK1D, FER, PABPC1, RMDN3, NUP98, KDSR,
TMEM117, PPP1CA, PHTF1, RNASE12, NRG1, RPS14, FBXL20, PHIP, TTC3, GAN, GALNT10, EIF5B, KIAA0319, UIMC1, TNS3, ABCA3, FAM133B, TPT1, KLC1, MAP4K3, CNNM2, LLGL2, RAB11FIP1, DPP8, RBFOX2,
RACK1, RAB1A, LPGAT1, TPM2, SGMS1, HSPA4, KLHDC4, CSDE1, RPL28, TPI1, AFDN, CSGALNACT1, ATP9A, HERC1, SCAF11, LETMD1, GCLM, IGF2BP2, DOCK5, PRC1, TSPAN4, LDHA, RPL19, CCDC82, RPL15,
NEMF, ZNRF3, RHPN2, TAF2, CTNND1, LARGE1, GRIN2D, RANBP17, RBM23, NRP1, FUS, LDLRAD4, PUM1, MEGF9, ACTR3, SQSTM1, CHLSN, KIAA1549, MUC5AC, TOGARAM1, RBM6, CCT4, SLC30A5, LMTK2, RBM41,
PSD3, ZMYM2, AGAP1, ATP5MC2, SPINT2, GATAD2B, DDX6, ARHGAP21, PCED1B, DIP2B, PTPRM, FBXO17, BRD10, TIMP2, POGZ, PAWR, ELL2, SPATA6L, RPL35, ACAP2, SPATS2, MYO1E, DIS3L, CPT1A, SLC25A3,
SLC12A2, CPNE4, GPC6, PTK2, CPEB4, KIF13A, ATXN3, DGKD, KCMF1, AKR1C2, VIM, XXYLT1, CMIP, SMAD3, SETD5, EDARADD, SRPK2, DDX56, PTPRF, RPS16, NEDD4L, LIMD1, KLF13, CDC42BPA, FANCA,
DESI2, NPEPPS, FNDC3A, ARHGEF3, DEAF1, BRD4, GNG12, ARHGEF28, DNAJC5, SETDB1, CNOT1, DYNC2H1, DLG5, NCOA3, RNF213, MDM2, ANKRD11, PTPN2, DGUOK, DENR, ZMAT4, RBM39, PATJ, HIP1, USP32,
MAP3K14, ITGB1, MEF2A, COG7, SLC71A2, RPS2, SMAP1, PKN2, VCAN, PGK1, NCEH1, PTPN4, UBR3, PTEN, TAF15, FANCC, EIF2AK1, METTL8, CHKA, CHD7, DNAH14, SNRNP200, BICRAL, LIN28B, COA1,
TMEM184B, NASP, RPL6, ATXN2, MPRIP, RSL24D1, SUPT5H, ZBTB20, RPS7, PPM1G, CTDSPL2, MAML3, USP47, RPH3AL, HIBCH, UHRF2, REV1, CHD3, DENND4C, ZNF609, N4BP2L2, ROCK2, FBXO21, TRPM7, SPECC1,
GNB5, PRTG, ARHGAP5, KNTC1, VPS53, FLNB, FAM114A1, ATG10, NR5A2, EIF4G1, KHDRBS1, NEDD4, FN1, ARHGEF11, FUBP3, TCF12, FBXO28, MUC5B, FILIP1, SLC25A37, TENT4B, DNAJB14, TNRC6B, THOC2, TUT4

Gene set: A549 PHA-680632 10NM 24H
